Gene set: OPRK1
Species: Homo sapiens
Database: Harmonizome dataset LINCS L1000 CMAP CRISPR Knockout Consensus Signatures
Description: opioid receptor, kappa 1.  (NCBI Entrez Gene Database, 4986)
Link: https://ncbi.nlm.nih.gov/gene/4986
Set type: gene perturbation
Association: gene-gene associations by differential expression of gene A following perturbation of gene B
Measurement: gene expression by L1000 assay

Increased expression (250):
CHAC1, CA2, SLC7A11, SPINK1, ADO, FTH1, CLC, ISG15, IFIT1, CPA3, CXCL2, EVI2A, CD69, ATF3, RHOBTB3, LY96, CCL20, MB, EGR2, JCHAIN, IFI44L, HSD17B2, ASNS, HPGD, SST,
SNAI2, HERPUD1, LAPTM4B, RTN2, ALOX5, SLC30A1, TFRC, WTAP, HBD, TNNT1, S100P, HNMT, MOSPD1, AMIGO2, AGT, GOLT1B, TUBA4A, FST, PSMD10, SCGB2A1, DHRS2, AKR1C3, DNAJC12, STAP2, CD52,
IFIT3, GSTM3, NXT2, SLN, MAPK6, RPS4Y1, H2BC12, CAPZA2, NAV3, NDP, GGH, SLC26A3, SAMSN1, CXCL8, IMPA1, KRT19, IFI44, CASP8, OAS1, PCSK6, SSBP2, CPB1, S100A4, IFI6, GPR37,
DDX60, CITED2, CKM, RAB9A, GLRX2, MYL1, SLC3A2, ITPRID2, LCP1, PFDN4, AK1, RTP4, SCGB1D2, IFI35, PDLIM1, LYPLA1, TMEM126B, RSAD2, TSPAN8, NRBF2, GMFB, SLC38A2, CDKN1A, MIR22HG, SKP1,
COXFA4, LCN2, CHIC2, NR4A2, MS4A12, MYBPC1, TENT5A, PKP2, EIF1AY, CD36, TM4SF1, LYPD1, ACTA1, H2AC6, TNNC1, HOXD1, RCHY1, MYOT, LSM5, CGRRF1, SLC38A1, AP3S1, RPS27L, ANXA4, CASP7,
H2BC9, DCK, CHMP5, THBS1, DMAC2L, C1D, F2RL1, ACTC1, CTH, ITGAV, CXCL10, UGT2B17, PDGFC, SUPV3L1, RPA3, ABHD3, C4BPB, ASS1, TTN, SPATS2L, IER5, PPIC, BSG, ADGRG2, GCG,
TPRKB, CLCA4, NREP, KLHL41, GNG11, INHBE, H2BC5, FASTKD3, TAX1BP3, TMEM165, MRPS30, PRSS23, TXNDC9, ZCCHC10, INHBB, MED28, CYTL1, IFI30, LUM, LGALS13, RXYLT1, VPS26A, CFH, IRF7, PLPP2,
NFE2, DNAJB9, BTBD3, HINT1, PSMA6, OASL, MAP1LC3B, TOB1, PAWR, MOB4, TCEAL9, CPM, TCIM, PLK2, APOBEC3G, CYB5R4, PLEKHF2, MRPL13, ZG16, S100A10, HHEX, INPP4B, DDIT3, NEFH, CXCL11,
BTG3, PSPH, LAMTOR3, PTER, NIT1, RNASE1, RNF6, KDM5D, CXCL13, SGK1, CHMP1B, GRAMD2B, TBCC, CKS2, MCUR1, KLF10, TMEM70, FTL, AKR1C2, KRAS, TNNC2, SMPDL3A, GLRX, CYTIP, PRKACB,
ZFPM2, ARPC5, FABP5, ERBIN, GLIPR1, IFIT2, PDGFD, NAT1, MYL2, BST2, SSR4, EGLN3, MAN2A1, MGAM, HK2, AIMP2, TGIF1, PON2, PELO, SNAP23, SKAP2, NAMPT, AVPI1, VNN1, CTSS

Decreased expression (249):
MGP, SFRP1, IGFBP5, HMGCS1, NRN1, IGFBP2, XPO7, MYH10, PTCH1, SPARC, FHL1, PNMA8A, DDR2, RAD23B, ENO2, SPARCL1, SLC5A6, GLUL, XIC, DLST, TFF1, FASN, SRRM2, SPOCK1, NFIB,
RGS5, RHCG, TNS1, EHD3, MYH11, LMO3, TNC, MTHFD1, PRPF19, NEBL, LRP4, SMC1A, PCSK1N, ABAT, LIG1, BGN, AKAP12, RFNG, RARRES1, LPP, ECHDC2, AEBP1, KANK1, SORBS1, IDH2,
LGR5, NASP, GLDC, PCDH9, CCDC47, CRYBG1, ALDH1A3, KRT15, GALNT11, HLA-DOB, MAL, LRIG1, IPO13, GEM, NR2F2, ATP6V1D, SLIT2, CXCL12, DHFR, GPSM2, NISCH, DNAJC7, ANXA6, SPRED2, SPRR1B,
CD200, CRNN, COLEC12, PKD1P1, ALDH3A1, MAOA, CIAO3, ASCL1, PPL, NPIPA1, TGM2, STON1, RFC5, FAAH, PLXNA1, ZFP36L2, JUN, TCF7L1, ASAP2, MMP1, NBEAL2, HDAC6, CES1, TXNIP, SMARCD2,
GPD1L, TIMP3, TAF15, FKBP5, WWOX, EIF4B, EPRS1, KIF15, SPRR2B, ACOX2, NINL, PEBP1, FAM171A1, LAMA4, SRPX, MFAP5, SERPINB4, LTBP2, TACC2, RRM1, KRT6B, A2M, NUCKS1, PYGB, DPEP1,
AKAP1, LMNB1, ABCA3, PLN, STK39, ICMT, WDR82, ELAC2, PER1, WDR6, GUCY1A1, CROCCP2, GANAB, KRT6A, PTGIS, BCR, CDC25A, ARHGEF10, ZNF185, SULF1, NT5E, AKT3, SORBS2, SF3B3, CAPN6,
FGFR1, ALDH9A1, NOP53, KIFC1, TIMELESS, FUS, FADS1, ARID1A, CHST2, BMP7, SOBP, RAPSN, CHRDL1, AFF1, AMACR, CDH3, EMP2, CDH1, AUTS2, HIRA, TSPOAP1, PPM1G, SYNE2, OGDH, F12,
U2AF1, ADAMTSL3, CD320, CENPF, SMAGP, SMARCC2, MYLK, GPX3, MTUS1, SERPINB3, PCCA, MMP14, RBM8A, USP4, FGFBP1, ALCAM, CNN1, SMTN, MPDZ, ADGRL2, PACSIN3, EFNB2, COL9A2, CERS6, TMCC1,
PRPF8, SDC1, CD74, CASP2, KCNMB1, CSK, CELSR2, PDE8B, BPHL, SYBU, NFAT5, DHCR24, ZSCAN18, ISL1, TCAF1, CPSF1, APOD, ATP1A1, TIAM1, PXN, AOC3, FAM184A, RNF144A, FMO2, NME4,
ITGA10, AREG, TRAPPC12, FMO3, HOXC6, SMARCC1, ATP2B4, CDK14, CDK5RAP3, KCNJ15, GABBR1, PROM1, FLI1, RPS6KA1, HS3ST3A1, MKI67, C3, RPA1, DSG3, ELK3, RABEP2, TCF25, COL6A2, CSGALNACT1
